Organism: Homo sapiens
Source: Harmonizome dataset LINCS L1000 CMAP Chemical Perturbation Consensus Signatures
Set type: small molecule perturbation
Association: gene-small molecule associations by differential expression of gene following small molecule perturbation
Measurement: gene expression by L1000 assay

Increased expression (81):
PIP4K2B, SNORA21, PROS1, ACACA, RBM41, CWC25, GTF2H2B, PCGF2, PSMB3, REPS1, TNFRSF21, ZCCHC4, RFC2, NOS3, SPINK2, ZFPM2, LRRC37A3, GRK4, NBEAL2, TMEM53, ATG16L1, CSAD, GON4L, TARP, PPFIA2,
CSF1R, STAT5B, NAIP, MAP7, CELF1, DUSP3, RNF146, SPOCK1, DPY19L1, SPEN, SMG1, GIGYF2, RAB17, DHCR24, CERS4, LPIN1, MICA, AIF1, ABCC2, R3HDM2, MXRA5, ABHD2, MSH4, LYST, FOXA1,
ATRN, HOPX, LAT2, KIAA0319L, SIRT4, CDKN2AIP, MAP2K7, CDK12, SYNGR1, FBXO41, PCGF3, HELZ, SC5D, CASP2, MUC1, SREBF1, MSMO1, LMO2, CLCA2, HS2ST1, GOLM1, HOXA5, PLXNC1, SLC30A3, BCOR,
TCFL5, RRAGB, CTNND1, SLC16A7, WLS, ZNF177

Decreased expression (60):
- TES (testin LIM domain protein)
- TNIP1 (TNFAIP3 interacting protein 1)
- CHEK1 (checkpoint kinase 1)
- WBP11 (WW domain binding protein 11)
- ATF6 (activating transcription factor 6)
- THAP11 (THAP domain containing 11)
- ATF7 (activating transcription factor 7)
- TATDN2 (TatD DNase domain containing 2)
- SRPRA (SRP receptor subunit alpha)
- DLEU1 (deleted in lymphocytic leukemia 1)
- CD177 (CD177 molecule)
- MEFV (MEFV innate immunity regulator, pyrin)
- AURKB (aurora kinase B)
- SSR2 (signal sequence receptor subunit 2)
- HAT1 (histone acetyltransferase 1)
- WAC (WW domain containing adaptor with coiled-coil)
- EN1 (engrailed homeobox 1)
- LOC100130331 (POTE ankyrin domain family, member F pseudogene)
- UBIAD1 (UbiA prenyltransferase domain containing 1)
- YME1L1 (YME1 like 1 ATPase)
- MCM10 (minichromosome maintenance 10 replication initiation factor)
- UBXN1 (UBX domain protein 1)
- TRPA1 (transient receptor potential cation channel subfamily A member 1)
- CDCA3 (cell division cycle associated 3)
- CCL15 (C-C motif chemokine ligand 15)
- DENND1A (DENN domain containing 1A)
- TRAF1 (TNF receptor associated factor 1)
- ANP32E (acidic nuclear phosphoprotein 32 family member E)
- DNM1 (dynamin 1)
- UNC5C (unc-5 netrin receptor C)
- GAPDH (glyceraldehyde-3-phosphate dehydrogenase)
- TRMT9B (tRNA methyltransferase 9B (putative))
- SLC5A7 (solute carrier family 5 member 7)
- EPS8 (EGFR pathway substrate 8, signaling adaptor)
- MCM5 (minichromosome maintenance complex component 5)
- MYCN (MYCN proto-oncogene, bHLH transcription factor)
- KCNA4 (potassium voltage-gated channel subfamily A member 4)
- CDX1 (caudal type homeobox 1)
- ANAPC15 (anaphase promoting complex subunit 15)
- GABRG3 (gamma-aminobutyric acid type A receptor subunit gamma3)
- STARD5 (StAR related lipid transfer domain containing 5)
- STRAP (serine/threonine kinase receptor associated protein)
- COL9A2 (collagen type IX alpha 2 chain)
- RAD51 (RAD51 recombinase)
- BTG2 (BTG anti-proliferation factor 2)
- GPA33 (glycoprotein A33)
- SKIL (SKI like proto-oncogene)
- ECE2 (endothelin converting enzyme 2)
- GTPBP10 (GTP binding protein 10)
- MORC1 (MORC family CW-type zinc finger 1)
- DPAGT1 (dolichyl-phosphate N-acetylglucosaminephosphotransferase 1)
- OIP5 (Opa interacting protein 5)
- DDX39A (DExD-box helicase 39A)
- PARM1 (prostate androgen-regulated mucin-like protein 1)
- RBPJL (recombination signal binding protein for immunoglobulin kappa J region like)
- TMEM184B (transmembrane protein 184B)
- PREB (prolactin regulatory element binding)
- PBK (PDZ binding kinase)
- SYK (spleen associated tyrosine kinase)
- AVEN (apoptosis and caspase activation inhibitor)

Gene set: BRD-K99994453
